Organism: Homo sapiens
Source: Harmonizome dataset Tahoe Therapeutics Tahoe 100M Perturbation Atlas
Set type: drug perturbation
Association: gene-drug perturbation associations by differential expression of gene following drug perturbation
Measurement: gene expression by RNA-seq

Increased expression (100):
IGF2 C3 APOB SERPINE1 SERPINA3 ENO1 LRMDA TF CP SCD PLCB1 SLC7A11 FN1 SERPINA1 TPT1 ROBO1 DSPP FTL IGFBP1 EGR1 MBNL1 RPS8 GPC3 EEF2 EIF1
HSPD1 RPL23 PABPC1 LDHA ATP1B1 RPL37 YME1L1 RPL37A RPS12 ZMIZ1 TXNRD1 SRRM1 GBE1 FOXP1 RRAS2 TNFSF14 SLC38A1 A2M SMURF1 ARFGEF3 SNTB1 CFB RPL31 NEDD9 PTPRK
AHSG APLP2 GK PTMA TNRC6B SQSTM1 RAD51B AEBP2 HSP90AB1 MAP4K4 GPAM ZFR JMJD1C RACK1 RPL30 EIF2S2 EIF5B CLIC4 RPLP0 PTCHD4 DNAJB1 CADM1 CSPP1 SEPTIN9 CELF1
LMCD1 RPL5 KIF5B GAPDH SOD2 SDC4 DIP2B TNFAIP3 RPL26 CAPZB BNIP3L ID2 JAK1 RBBP4 MRTFA CCNY RPL19 SLC23A1 MAN1A1 RALGAPA2 BHLHE40 BNIP3 PCBP2 PLOD2 PTP4A1

Decreased expression (100):
AKAP12 EHBP1 DCBLD2 GMDS ASPH MAML2 ITGA2 TIMP1 FRMD5 PITPNC1 SPATS2L MT2A HSP90B1 TM4SF1 ITGB1 TBC1D8 RASGRF2 FAT1 PTPRN2 ITGA1 ITGA6 MKLN1 NPAS2 RERE RAI14
ITGB5 ELL2 SAMD4A VCAN FERMT1 RAB3B PRAG1 SIPA1L1 RNASET2 DTNA CRIM1 MAGI2 HNRNPA2B1 MALT1 ACTN1 MAP4K3 NHSL1 STAU1 STK17A LARGE1 LAMB1 DOCK4 NBAS DSTN SNX9
ESYT2 CNKSR3 DIDO1 KIF1B SEPTIN10 ADGRG6 TPD52 AFF1 RABGEF1 BRIP1 ZBTB20 MARCKS SMURF2 CYTH1 PHLDA1 SUPT3H CAPRIN2 SH3RF1 PHLDB2 EIF4G2 H1-0 STK39 RALGPS2 KIF26B ARHGAP21
AHNAK ATP1A4 PKP4 ITCH ZNF804A HDAC4 CNOT2 SHB CLASP1 NUP58 TAF1D PATJ FNDC3A ATP2B1 CAP1 IQSEC1 TPM3 PMM2 MPZL2 BRD2 SPSB1 SEC31A FMNL2 LRBA CLTC

Gene set: Encorafenib_HepG2/C3A
Encorafenib perturbation in HepG2/C3A cell line (Tahoe Therapeutics)
